# Hypb_Deficiency_GDS3641_522_mouse_Yolk sac from E9 embryos

Organism: Mus musculus (genes given as human orthologs)
Source: Harmonizome dataset GEO Signatures of Differentially Expressed Genes for Gene Perturbations
Set type: gene perturbation
Association: gene-gene associations by differential expression of gene A following perturbation of gene B
Measurement: gene expression by microarray

Increased expression (258):
CBR3, CCND3, ADPRM, ANKRD29, INPP4B, LPIN1, UPK1A, E2F6, DKK3, RPRD2, AIG1, SLC38A1, CLDN1, ISCA2, ONECUT1, CNR2, CA2, DNTT, F13A1, GSTA3, RAB8A, AHRR, CAP1, PTGDR2, TOMM40,
MAP3K5, PAGR1, NHERF1, ERO1A, KRT12, SERPINA1, CYFIP1, PHLDA3, IDI1, GASK1B, INHA, RASSF6, HTR1A, IYD, SLC19A2, SLC12A2, ME1, RBP1, PRDX5, TFF3, ARFIP1, AIFM2, LSM10, CALML4, DKC1,
SLC16A12, ZFAND5, JAZF1, RAB6B, CPEB1, TUSC1, TCP11X2, SQLE, B4GALT4, FAM227B, DMP1, NUS1, MKX, ELOVL2, SLC22A3, FOXA1, ROPN1L, FGF18, GABRR2, CITED4, KRT19, PHF11, FBXO46, SMC1B, NUP85,
BET1L, GBF1, DHDDS, FBLN1, DCDC2, KNG1, VAPB, SERINC2, CTSE, DHRS7C, TBX4, LONRF3, E4F1, CCN1, RAB25, SLAMF6, TULP1, ZMAT3, TPBG, TNFSF13B, SLC6A13, CLEC4D, MECP2, PCSK9, RAB23,
CSRP1, SLC30A2, NOL11, TENT5A, IGSF1, PIGK, SLC1A2, PROM1, KCNE3, ADGRA3, LDHB, ROBO4, SPSB1, AMOTL2, NEFL, LECT2, PIAS3, RIMKLA, DHX16, GRIP1, SLC27A2, DNMBP, LCN9, PLA2G12A, ZGLP1,
MLF1, INSIG1, CSRNP3, RPS26, RCAN2, POLA1, CD163, POGK, PRR3, PSMG4, CD3D, CACNG3, TCTN3, CNOT2, NDUFB6, TTC16, MS4A10, RBM46, CEP164, TINAGL1, MED10, SCYL3, ANKRD1, TAF1D, RGS12,
A4GALT, BLVRB, GYS2, HEMK1, CMTR2, CASP9, CDH2, SLC25A42, NALCN, TTC33, SOD3, SPTAN1, PSTPIP2, RNF157, ADAMTS10, ITPRIP, ZNF507, CCNB1IP1, DDX4, CYTH2, PSPC1, RNF180, STARD13, DUSP6, HPX,
ADM, LOC728637, HNRNPD, BEX4, DNAJC5, RGS9, GSTA5, FGF21, DEDD, BTG2, INCENP, FSCN1, NIPAL2, LRRFIP1, JUN, ECEL1, KRT20, SEC62, SUSD2, GRB10, FOXF1, FCER1G, OPN3, SLC16A7, STK31,
SAR1B, LDHD, MSTO1, SERPINE2, ZBTB39, CAPSL, INS, PRKG2, GATAD2B, RBM45, HOXD8, CACNG6, BUB3, FGD6, CCDC122, PLPPR5, PARP12, EDA2R, CHST9, IGFBP1, FAM174B, AARD, VRK2, FFAR4, CDC25B,
AFM, CD68, TGFB3, PDZD11, FHIT, OCIAD2, AGMO, MOGAT2, PSMD5, NCKAP1L, IMP4, KRTAP4-9, EGR1, ZBTB7B, TLCD4, CD3E, MICALL1, DLEU7, TMEM170B, CHUK, KERA, CCNG1, SSPOP, CYP4B1, LHFPL6,
BAAT, ARAP3, OGFOD1, MPV17L2, ATP5MC3, BACH2, TTC39A, LDHAL6B

Decreased expression (213):
TARDBP, DHRS4, TMED6, OSBPL11, LHX1, SYN3, OVOL1, ZFP64, CTR9, USP16, PCP4, DYRK1B, RGS18, ZSCAN18, MR1, KARS1, NOXRED1, RPUSD1, USP38, APH1B, CYB5A, BST1, CCNB2, TFAP2C, UPK1B,
CAVIN2, PBLD, EMP3, COL14A1, MRAP2, POLR1B, HSPA8, GATD1, PLAAT1, GOT2, GDI2, PLCD4, DMRT3, FOXRED2, SLC38A6, TPP1, HMOX1, DKK2, ZNF473, POU3F3, SLC14A1, SH3TC2, GPR137B, NAV2, SLC6A19,
ST13, VEGFC, IRAG2, AFG2B, SOX10, PLG, CDH11, MPZL2, OLR1, CBY3, FCGR2A, COL6A1, FGFR3, RNF17, PATL2, C3, ZEB1, FKBP6, SLF1, DMRTA2, LGALS12, MAEA, SLBP, ISLR, ZIK1,
B3GNT3, STIM2, TMBIM4, ARHGAP45, SNAPIN, HHIP, FGFBP1, MAGOH, CP, MARVELD2, C2, ARFGAP3, LOC100505478, CDA, BET1, GATM, LRRC19, CDC37L1, PLAC8, CLDN2, CHST6, ESPN, PDX1, KLF9, CEACAM1,
FGF23, AMBP, COPS9, SGSH, ZNF266, KBTBD4, PTH1R, SMPDL3B, UAP1L1, IQUB, ZFAND2B, ANG, RFTN1, GFRA3, SLC16A3, CSF2RB, ZNF579, LIMD1, EEF2KMT, RPL18A, GJB5, RAB27B, NSFL1C, NLGN2, TRIM15,
EPS8L3, TMEM54, GUCA1B, RILPL1, NXF3, PCP2, GJA4, OSGIN2, ESS2, ASPA, TOMM40L, KCNN4, OTUD3, FZD5, SLIT2, GPCPD1, FST, FBLN7, INHBE, ANGPTL3, CYP2W1, MELTF, MYO10, TMEM205, SULT4A1,
NAALADL1, RPS7, NAA30, FMO4, ABCG5, MXRA8, YDJC, DYNLT5, SRPRB, WBP2, SPCS3, ZNF250, NELL2, ADH1C, ACBD7, TUBGCP2, ACOT2, AP3S1, B3GNT9, EIF4ENIF1, THAP1, ACTG2, NAALAD2, TM4SF5, PHF20,
GJB3, CTHRC1, PRMT8, IFI30, SACK1H, PCDH17, ANGPTL6, PRAP1, CCDC107, CLUH, NAT8, ORAI3, RNF220, DNASE1L1, CMTM8, HESX1, CHMP4C, SETD2, SBSN, IFT38, ATP2C2, ZNF148, PNMA5, ASB4, EGLN1,
PPWD1, DYNLT2B, ADGRE1, MC5R, DPP7, SOS1, VEGFB, GRPEL1, RGS2, HSD17B13, RBBP8, PF4, LOC728392

Study: GDS3641
Link: http://www.ncbi.nlm.nih.gov/geo/query/acc.cgi?acc=GDS3641
